Organism: Homo sapiens
Source: Enrichr library RNAseq Automatic GEO Signatures Human
Set type: genes differentially expressed between conditions of a GEO RNA-seq study

Up-regulated or higher (249):
AC009336.19, NHP2, HOXA2, AL589743.1, HOXC6, CCPG1, CMKLR2, ITGBL1, HOXA5, ENO1, NDUFAF2, PLOD2, EIF3I, PI16, RP11-295K3.1, ROS1, CHD1L, NME1, CYCS, KY, GTF3A, CHST3, MACIR, INSIG1, GLTP,
ATP13A3, LMO4, GLS, HOXA11, FRMD4A, SERPINE2, HOXB9, RP11-326A19.5, EEF1B2, KLHL21, NOG, HOXA4, PDLIM2, MYO1B, PADI1, HOXC9, BHLHE40, CTPS1, HOXA10, HOXA6, ZNF423, CRIP2, TPM1, HOXC10, GASK1B,
AK4, SH3RF1, STK17A, DUSP2, MRPL3, HOXC11, CSRP1, SIM2, HOXD3, IRX5, CDK2AP2, WASF3, RTN4RL1, ACTR2, SEMA7A, GCAT, GALNT1, DKC1, MEOX2, RPL26L1, ODC1, CDH2, CXXC5, SCN8A, DUXAP9,
HOXA7, HYOU1, ADCY7, TAX1BP3, BZW2, ADRA2C, LOXL1, HOXA9, UAP1, HOXA1, FTSJ1, GDF5, COPS3, NACC2, MEDAG, DNAJB4, DIMT1, POLR1G, ERRFI1, HOXA3, GRB10, TMEM59L, RPL22L1, UCK2, DOK1,
ATP6V1D, GOLT1B, ACTG1, PPP1R14B, NRXN2, ARHGAP31, LDHB, IFITM10, SDC2, CLIC4, H2AZ1, HAS2, TSPAN13, DLG1, MSRB3, ARHGAP44, AC110615.1, RASSF9, SCOC, ARPC5L, HOXC5, RHOC, FGF14, SPOCK1, GGCT,
MYO1E, KRT81, SLC7A1, VKORC1L1, STAT4, KIAA1671, ENAH, MDFI, HOXC8, LMO7, NEK7, ATP5PO, PDLIM5, AMIGO2, IFNWP19, ARPC5, UFC1, RPLP0P2, TIMM17A, KCNK2, MPP7, RABGGTB, MPC2, URB1, CDC42EP1,
UQCRH, RPS2, SSR3, EIF3J, HOXD9, STAC2, C11orf24, LACTB, PABPC4, NT5DC2, IRAK1, RABGEF1, BACC1, IRX2, ALDH5A1, SCUBE3, SYNC, SERTAD2, MGP, LDHA, PAPSS1, SLC25A5, PHKA1, PRKAG2, CMC2,
ITGB5, NME1-NME2, HOXD8, RNH1, STC2, CRY1, AARSD1, EGFLAM, COTL1, SPIRE1, CBLB, DSP, FHL2, YWHAH, NDFIP2, KRT18, TPM2, SPRYD3, FAM162A, SEH1L, CCDC80, SMAD7, GALNT10, FOXC1, NPM1,
HOXD4, COMP, RAN, DUSP14, CHLSN, ANKRD1, LAGE3, CCN2, SKAP2, CRLF1, TBX15, ERCC2, IRX3, CPA4, TXNDC17, TXNL4A, MANF, PDGFA, MDH1, TPD52L2, RP11-496I2.5, GNPNAT1, MFAP5, VMP1, POLD2,
PCSK7, DUXAP8, TGFB3, JMJD6, HNRNPAB, SLC9A7P1, CCN6, BOK, KLF2, EIF6, PNMA2, MXRA7, NTN4, EIF5A, GTF2H5, GATA6, S100A16, MOK, ENO2, TMEM250, GBE1, PTPN14, ADAMTS6, HOXC4

Down-regulated or lower (250):
ABCC4, ABCG2, ABLIM3, AC011330.5, AC013444.1, AC096949.1, AC127070.1, ADAMTS9, ADAR, ADM, AL135787.1, AMPD3, ANKDD1A, ANKRD12, ANKRD28, APBA2, APOBEC3F, AR, ARAP3, ATP11A, B3GALT4, BDKRB2, BIRC6, BTN3A2, C1QTNF1,
CACNB3, CARD16, CASP1, CASP7, CD163L1, CD7, CDHR3, CHD6, CHKB-CPT1B, CIMAP1B, CLDN23, CMYA5, COL18A1, COL27A1, COLEC10, CPEB4, CROT, CXCL1, CXCL5, CYP2S1, DCHS1, DDX60, DENND4A, DHX58, DIAPH2,
DNAH5, DNMT3A, DTX3L, DUSP10, EDA2R, EDNRB, EIF2AK2, EPSTI1, ETS2, EXOC2, F10, F2R, F7, FAM13A, FAM162B, FAT4, FLT3LG, FOXF1, FOXF2, FYCO1, G6PD, GALNT14, GBP2, GFAP, GLDN,
GNAI1, GPNMB, GPRASP1, GPRC5B, GRAMD1C, GRIN3B, GRINA, GRK5, H1-0, HACD4, HECW1, HELZ2, HERC6, HS6ST1, HS6ST1P1, IFI44, IFI44L, IFI6, IFIT1, IFITM1, IGF2BP1, IPCEF1, IRAK3, IRF9, ISG15,
ITGA2, JAK3, KAT6B, KDM2A, KIF25, KITLG, KNDC1, LAMA2, LHX8, LPAR6, LPCAT3, LRP1B, LRRC56, LTBP4, LTK, LY6E, MAP3K5, MASP1, MBD5, MBOAT1, MDK, MELTF, MLLT3, MMD, MME,
MMP3, MOB3B, MSI2, MSX1, MSX2, MTHFR, MX1, MX2, MXRA5, NACAD, NECTIN3, NES, NID1, NLGN1, NPC1L1, NYNRIN, OAS2, OAS3, OR1H1P, OR1Q1, OSR2, P2RX7, PAG1, PARP10, PARP14,
PARP9, PAX3, PCBP3, PCDH18, PDE5A, PDGFD, PERP, PFKFB3, PHF11, PIK3IP1, PIK3R1, PITPNM2, PLD1, PLEKHA5, PLEKHA6, PLSCR1, PM20D2, PRKAR2B, PRKG1, PRKX, PRXL2A, PSME1, PTGES3P1, PTGR1, PTGS1,
PTN, PYCARD, RAB38, RAI1, RALGPS2, RASGRF2, RCAN3, REC8, RELL1, REV3L, RGS2, RIPOR3, RNF152, RNF213, RP11-49I11.2, RP11-49I11.3, RP11-598P20.5, RUNX3, S100A4, S1PR3, SALL1, SAMHD1, SATB2, SDHA, SEMA6D,
SERPINB1, SFMBT2, SHISA5, SHROOM1, SIX1, SIX4, SLA, SLC16A4, SLC35D1, SLC39A6, SLC7A2, SMIM1, SOCS1, SOCS2, SOD2, SPATA13, SPON2, SRGAP1, SSTR2, STARD9, STAT2, STAT6, SULT1C4, SVEP1, SYCP2,
SYNGR1, SYT9, TBC1D8, TBX3, TCF12, TFAP2C, TLE1, TNFAIP6, TNFSF12, TRANK1, TRIM14, TRIM56, TSPAN32, TWIST2, TYMP, UBA7, USP43, VAT1L, WFDC1, WTAPP1, XAF1, ZDHHC14, ZFP36L1, ZFPM2, ZSWIM6

Set: Bone Marrow-Derived Dental Pulp-Derived GSE105145 1
Study: GSE105145
